Organism: Homo sapiens
Source: Harmonizome dataset Tahoe Therapeutics Tahoe 100M Perturbation Atlas
Set type: drug perturbation
Association: gene-drug perturbation associations by differential expression of gene following drug perturbation
Measurement: gene expression by RNA-seq

Increased expression (100):
- HSPA5 (heat shock protein family A (Hsp70) member 5)
- PABPC1 (poly(A) binding protein cytoplasmic 1)
- HSP90AB1 (heat shock protein 90 alpha family class B member 1)
- HSP90B1 (heat shock protein 90 beta family member 1)
- FAM13A (family with sequence similarity 13 member A)
- MDM2 (MDM2 proto-oncogene)
- PIGR (polymeric immunoglobulin receptor)
- DSCAM (DS cell adhesion molecule)
- TXNIP (thioredoxin interacting protein)
- HNRNPA1 (heterogeneous nuclear ribonucleoprotein A1)
- KRT18 (keratin 18)
- EREG (epiregulin)
- FTH1 (ferritin heavy chain 1)
- TNFRSF10B (TNF receptor superfamily member 10b)
- EEF2 (eukaryotic translation elongation factor 2)
- GOLGA4 (golgin A4)
- RBPJ (recombination signal binding protein for immunoglobulin kappa J region)
- P4HB (prolyl 4-hydroxylase subunit beta)
- CDPF1 (cysteine rich DPF motif domain containing 1)
- CANX (calnexin)
- PDIA4 (protein disulfide isomerase family A member 4)
- NPM1 (nucleophosmin 1)
- DSPP (dentin sialophosphoprotein)
- KDM3A (lysine demethylase 3A)
- ZFAND3 (zinc finger AN1-type containing 3)
- MUC6 (mucin 6, oligomeric mucus/gel-forming (gene/pseudogene))
- MUC17 (mucin 17, cell surface associated)
- P4HA1 (prolyl 4-hydroxylase subunit alpha 1)
- VEGFA (vascular endothelial growth factor A)
- TMSB4X (thymosin beta 4 X-linked)
- CALR (calreticulin)
- MYH9 (myosin heavy chain 9)
- RAB3GAP1 (RAB3 GTPase activating protein catalytic subunit 1)
- GFPT1 (glutamine--fructose-6-phosphate transaminase 1)
- YME1L1 (YME1 like 1 ATPase)
- DDIT4 (DNA damage inducible transcript 4)
- ANKRD11 (ankyrin repeat domain 11)
- WAC (WW domain containing adaptor with coiled-coil)
- SETD5 (SET domain containing 5)
- RAD21 (RAD21 cohesin complex component)
- TNKS (tankyrase)
- PGK1 (phosphoglycerate kinase 1)
- TFG (trafficking from ER to golgi regulator)
- HSPD1 (heat shock protein family D (Hsp60) member 1)
- NUP58 (nucleoporin 58)
- PPP1R15A (protein phosphatase 1 regulatory subunit 15A)
- YTHDC1 (YTH N6-methyladenosine RNA binding protein C1)
- UBC (ubiquitin C)
- RAB1A (RAB1A, member RAS oncogene family)
- LDHA (lactate dehydrogenase A)
- SPTBN1 (spectrin beta, non-erythrocytic 1)
- RREB1 (ras responsive element binding protein 1)
- ADAM17 (ADAM metallopeptidase domain 17)
- SLC25A36 (solute carrier family 25 member 36)
- CTNNB1 (catenin beta 1)
- APLP2 (amyloid beta precursor like protein 2)
- PTPRJ (protein tyrosine phosphatase receptor type J)
- ITPRID2 (ITPR interacting domain containing 2)
- RAB6A (RAB6A, member RAS oncogene family)
- PSAT1 (phosphoserine aminotransferase 1)
- HELZ (helicase with zinc finger)
- MACF1 (microtubule actin crosslinking factor 1)
- MLEC (malectin)
- RNF145 (ring finger protein 145)
- USP3 (ubiquitin specific peptidase 3)
- MXI1 (MAX interactor 1, dimerization protein)
- EHF (ETS homologous factor)
- ARID4B (AT-rich interaction domain 4B)
- YWHAZ (tyrosine 3-monooxygenase/tryptophan 5-monooxygenase activation protein zeta)
- EPS8 (EGFR pathway substrate 8, signaling adaptor)
- CCNY (cyclin Y)
- RPL3 (ribosomal protein L3)
- ARGLU1 (arginine and glutamate rich 1)
- MATR3 (matrin 3)
- ACBD3 (acyl-CoA binding domain containing 3)
- FAT1 (FAT atypical cadherin 1)
- HSPA8 (heat shock protein family A (Hsp70) member 8)
- TNIP1 (TNFAIP3 interacting protein 1)
- HNRNPR (heterogeneous nuclear ribonucleoprotein R)
- LRRC1 (leucine rich repeat containing 1)
- OGA (O-GlcNAcase)
- ZNF292 (zinc finger protein 292)
- TSC22D2 (TSC22 domain family member 2)
- AFDN (afadin, adherens junction formation factor)
- HDLBP (high density lipoprotein binding protein)
- TPD52 (tumor protein D52)
- RAD23B (RAD23 nucleotide excision repair protein B)
- DERA (deoxyribose-phosphate aldolase)
- SERINC1 (serine incorporator 1)
- NEK7 (NIMA related kinase 7)
- ERRFI1 (ERBB receptor feedback inhibitor 1)
- TAF15 (TATA-box binding protein associated factor 15)
- EIF4B (eukaryotic translation initiation factor 4B)
- GSK3B (glycogen synthase kinase 3 beta)
- NCKAP1 (NCK associated protein 1)
- RLF (RLF zinc finger)
- HYOU1 (hypoxia up-regulated 1)
- ESRP1 (epithelial splicing regulatory protein 1)
- HUWE1 (HECT, UBA and WWE domain containing E3 ubiquitin protein ligase 1)
- MARK3 (microtubule affinity regulating kinase 3)

Decreased expression (100):
TMSB10 CD55 GAPDH NPSR1 GMDS NALF1 TPT1 CEMIP SLC12A2 ONECUT3 RPS19 RPS6 MT2A RPL35A EXT1 PTPRK RPLP1 ATP1B1 RPL34 ANTXR2 CADPS RPS8 IMMP2L MYO1E ACTG1
RPL36 RPLP2 RPL37A FHIT ALCAM CCSER1 RPL5 AGAP1 FOXP1 RPL26 RPS12 S100P HSP90AA1 GPHN SMYD3 RPL9 RPL31 PDE4D GRIN2B SAMD5 PARD3B SLC35F3 MAML3 RPS21 RPL23
PTMA SLCO1B3-SLCO1B7 RPS24 PTPRB ATXN1 ZBTB20 ARHGAP26 FTL RPS29 EGFR POF1B S100A6 RNF217 DIAPH2 RPL27 GREB1L SLCO1B3 HMGB1 RAD51B PATJ MT1X KDM4C RPS27A CD44 ITGA6
RPS13 SLC38A2 TAS2R14 RPL17-C18orf32 ASPH NAALADL2 PPP3CA FAF1 RPS25 RPL37 RPL7A PSD3 RPL38 KLF5 PRDX1 RPL28 MUC13 RPS11 NPAS2 HERC4 DLGAP1 ANK3 LPP PALLD VCL

Set: Pemetrexed_LS 180
Pemetrexed perturbation in LS 180 cell line (Tahoe Therapeutics)
